# BRD-A19500257_geldanamycin_VCAP_24.0_h_10.0_um

Organism: Homo sapiens
Source: Harmonizome dataset LINCS L1000 CMAP Signatures of Differentially Expressed Genes for Small Molecules
Set type: small molecule perturbation
Association: gene-small molecule associations by differential expression of gene following small molecule perturbation
Measurement: gene expression by L1000 assay

Increased expression (569):
ATP9A, ITGA3, SFRP1, ACACB, AMIGO2, SPATA20, CDKN1A, HSPH1, TOX3, COL15A1, SYT1, GNLY, FXYD6, ALCAM, SCNN1A, CFD, SASH1, MYO6, FGL2, CA2, IRF8, ERBB4, POSTN, TGFB1, HSPD1,
TFPI, NLRP2, ALDH2, SCPEP1, BMP4, HLA-E, GCLC, SORL1, HMOX1, NQO1, GATA2, LITAF, HMGCS1, CCDC28A, TSC22D3, SLC3A1, GATA3, CES1, CLEC2B, OPTN, EPB41L2, FXR1, H2BC8, PXDN, CREB3L2,
MIR22HG, STX1A, IRS2, SKAP2, LBP, SCGB1D2, MDFIC, MT1HL1, ARFGEF1, DDR1, HSP90AB1, SLC12A2, DEFB1, FXYD2, NIBAN1, SCGB2A2, HLA-A, TPM4, UGT2B15, KRT19, BTN3A2, CDKN1C, CRABP2, TNFSF10, CLU,
SGK1, REEP1, NF1, PIK3C2B, MICB, ADGRG6, ECI2, LGALS2, CD9, FOXJ3, GREM1, CRP, KRT17, ZNF274, IGL, FN1, ADM, PPP1R15A, HSPA1A, FSD1, PRDX2, KRT4, FSTL1, LRP10, TAOK3,
CAPN1, NRIP1, AURKA, MME, CAPN2, AKAP7, EPB41L3, SHB, NAV3, RNASE1, CYB5R2, CHST2, DSC3, MT1G, ABHD4, SEL1L, CTDSP2, PTPN6, IGF2BP3, STC1, ANPEP, ADD3, VAT1, HSP90AA1, WSB1,
RAD21, SLC5A3, KRT14, SDC4, SMARCA1, FHL1, GOLGA8A, IGSF6, IFI16, TRIM38, PELI1, PRKAR2B, RMC1, RGS2, AKR1C3, SPARC, SELENOP, PON3, DDIT4, PEG10, GRB14, CST1, ZNF91, BTG2, CSRNP2,
PLOD2, RAB29, PBXIP1, PIP, TPBG, RAB3GAP1, PHACTR2, PERP, PEG3, NPY1R, NBPF10, RAD9A, TNS3, BASP1, UBXN4, FABP4, GUSBP11, ALDH1A1, HMG20B, LBH, P2RX4, PDZK1, PSG5, EFCAB14, NDNF,
PPIG, CLEC3B, MYO10, SP100, THBS2, TF, PDLIM3, COL5A2, ARMCX1, BEX1, SST, DLK1, SELENBP1, AUTS2, TXNIP, CDC14B, DST, ATP6V1C1, TMEM41B, YES1, RBPMS, CAB39, CXCL12, IGKV4-1, DYNLRB1,
KDM6A, PLXNB2, HLA-B, FZD2, CDC25B, GALNT6, JMJD6, RAB38, MFAP5, TIMP3, RARRES1, CFB, TPM2, PKIG, CASK, EFHD1, TFF3, ELANE, GSTP1, GPRC5A, UGDH, NEU1, FLRT3, IFI27, ZYX,
RGCC, HPGD, EPCAM, AZGP1, H2BC21, PRPF40A, WIPI1, VAMP1, TWSG1, SRGN, TRIM2, CRIM1, OSER1, HMGB3, PPP2R3A, GOLGA8B, IL7R, VTCN1, RHOF, HOXA5, SLC38A1, LGALS3, NNMT, RABEP2, SLC4A4,
ARPP19, DDX17, AFF1, TRAPPC3, MAPT, KRT5, GRB10, PAPSS2, TSPAN4, CD24, KIF20A, RASGRP1, DDAH2, MB, NPC2, VEGFA, FOXO4, QPRT, SLC2A10, NT5E, PTGIS, UCP2, APOD, MAGED2, KRT13,
AKR1C1, UCHL1, KRT7, KRT18, HSPB1, NAV2, CTSK, ADAM10, HOXB2, MT1E, H2AC6, UBE2L6, SPINK1, CAV2, AREG, PLPP3, FMO5, IGFBP5, ME1, INSIG1, ITGBL1, AKAP8L, TFRC, AMFR, RBM47,
ADIRF, CASP10, CRYAB, HSP90B1, SERPINH1, CAPG, PRRC2C, ERBB2, AKR1B10, MAFF, ASPN, DAB2, H2BC4, SULT1A2, MEIS2, ZEB1, SOX4, LPIN1, TNIK, MAPKAPK2, BBX, WASHC4, TFAP2B, CD44, SERPINB9,
PSAP, MAP1LC3B, TSC22D1, ABCC5, CAMK2N1, KCTD12, MT1F, FGD6, NPC1, GLS, GATA6, PALLD, CPD, PROM1, SEC14L1, CDC50B, TPX2, ACKR3, DENND1B, TGFBR3, CEACAM6, SF3B1, IGKV1-5, OBSL1, CITED2,
HLA-DQA1, TFAP2A, ATF3, PSAT1, NUDT9, PNP, JCHAIN, VGLL1, THBS4, HEATR1, GOLM1, ALB, KLRB1, GABARAPL1, RAB11FIP1, HSD17B6, MSMO1, SMAD3, FZD6, UBE2C, TIMP1, ABAT, CAV1, OSBPL9, STK17B,
CTNNA1, SLC11A2, CST3, RBM25, DPT, STK38, CCN1, SCUBE2, ZNF331, TRIL, ST6GAL1, SNHG32, TIGAR, FAM114A1, HMGB2, ZNF185, CYP3A4, EMP2, FAM13A, SSBP2, IRS1, HBD, AQP1, MCL1, CYB5R1,
SGCE, ATP6V1D, H2AC11, IGLV2-23, CCNA2, TXNRD1, H3C10, TP63, DNAJB1, MOSPD1, PPL, SORBS3, MBOAT7, CSRP2, ZBTB38, CD36, DSP, MAPRE2, P3H2, TRAC, CEMIP2, SC5D, NTS, MT1X, IGKC,
TM4SF4, GEM, PRCP, TUFT1, RIOK3, GNAI2, FAXDC2, ATP1B1, NOSIP, CILP, YPEL5, NRCAM, PLEKHF2, HNMT, H1-10, AKR1B1, IGLJ3, FBP1, PDZK1IP1, CCNG2, GADD45B, TSPAN6, PBX1, RAB13, FTH1,
ZFP36, KIF14, CRYBG1, SEL1L3, TENT5A, FOXO1, UGT2B4, SLC2A5, PCK1, MFAP2, CCND3, COL4A6, BCHE, XIST, APLP2, MAOA, DKK1, PSMB8, IGFBP3, ANXA3, ALOX15B, ARL6IP1, CLCA4, C1orf115, GSDMB,
MYBL1, CSTA, IFITM3, BAG3, FOXF2, DAZAP2, TAX1BP1, CCND2, MT1H, ADA, SERINC3, IL32, OXTR, KLHL24, SDCBP, NBEA, SAT1, SEC62, IER5, CHI3L1, CD52, PDE4DIP, EPAS1, RAC1, BLNK,
LAMP1, ASPH, VAMP8, DSG2, GSDME, VNN1, C5, AGR2, IFITM1, MN1, ADH1B, LDHB, HSPA2, MICALL1, CPS1, CXCL13, KRAS, SLC7A7, TACSTD2, PXN, SRRM2, FBN2, ANKMY2, PLK1, KRT8,
FRY, AQP3, IRF9, DDIT3, RBP1, HSPA8, H2BC5, PTGER4, FZD7, FEZ1, LGALS1, KRT15, H2AZ2, AHSA1, STIP1, KRT6B, FGA, GLA, MBNL2, COBL, TMEM47, COLEC12, PLIN2, P4HA2, PCBP2,
HSPA6, SLC2A3, SLC22A5, SERPINB2, RYBP, UGT2B28, PIK3R1, BPTF, GABRP, TMEM97, COL4A5, MAGEB2, EFEMP1, PCSK1N, NRGN, 1060P11.3, GLUL, IGHM, MAPK1IP1L

Decreased expression (602):
ABCB6, ABCC4, ABCE1, ABCG2, ABLIM1, ACACA, ACOT7, ACOT9, ACP3, ACSL5, ADCY1, AGTR1, AHCY, AHNAK2, AK2, AK4, AKAP1, AKAP12, AKT1, ALDH18A1, ALDH1A3, ALDH3A1, AMD1, AMDHD2, ANGPT2,
ANGPTL2, ANK2, ANK3, ANP32B, ANXA7, APRT, ARHGDIA, ARMCX6, ASRGL1, ATAD2, ATF1, ATF5, ATG3, ATP5F1D, ATP5MC1, ATP5MC2, ATP6V0E2, ATR, BAX, BBOX1, BDH1, BGN, BHLHE41, BIRC5, BOP1,
BPIFA1, BRCA1, BST2, BTBD3, BYSL, BZW2, C11orf24, C1QBP, CAD, CADM1, CALB1, CALD1, CAPNS1, CAST, CBR3, CBX3, CBX6, CCDC85B, CCDC86, CCND1, CCNE1, CCNE2, CD200, CD320, CD47,
CD74, CDC25A, CDC45, CDC6, CDC7, CDCA4, CDH11, CDH6, CDK1, CDK2AP1, CDK4, CDK6, CEACAM1, CENPU, CEP15, CHEK2, CHST15, CHSY1, CIRBP, CKB, CKLF, CLC, CMPK1, CNDP2, COBLL1,
COCH, COMT, COX5A, COXFA4L2, CPE, CRIP2, CRK, CTNNA2, CTPS1, CX3CR1, CXADR, CXCL1, CXCL14, CXCL2, CXCL3, CXCL5, CXCL8, CYB561, CYBA, CYC1, CYCS, CYP51A1, DACH1, DCK, DCTD,
DCTPP1, DCXR, DDX10, DDX3Y, DECR1, DEGS1, DHCR24, DHFR, DKC1, DLC1, DLX2, DLX5, DNAJC12, DPH2, DPYSL2, DSCC1, DTL, DUSP3, DUT, EBNA1BP2, EBP, ECPAS, EEF1D, EEF1E1, EGR3,
EIF1AY, EIF4EBP1, EIF5, EIF5A, ELOVL1, ENDOG, ENO1, ENOPH1, ENTR1, EREG, ERG, ESR1, ETFB, ETV1, EXOSC4, EXOSC5, EZH2, F12, F3, FABP5, FABP7, FAM120A, FAM162A, FAM171A1, FAM216A,
FANCI, FAR2, FAS, FASN, FBXO9, FEN1, FERMT1, FGF13, FGFR3, FIS1, FJX1, FKBP10, FLG, FLOT2, FOLH1, FOLH1B, FOSB, FOXG1, FXYD3, FZD5, G0S2, G3BP1, GAD1, GALNT1, GALNT2,
GALNT3, GART, GCH1, GFUS, GGCT, GGH, GHR, GINS1, GINS2, GLRX, GMDS, GNAS, GPI, GPM6B, GRIA2, GRWD1, GSTT1, GTF3A, GTPBP8, HAT1, HBB, HDHD5, HGF, HIGD2A, HLTF,
HNRNPAB, HNRNPF, HOMER2, HOOK2, HOXC6, HPRT1, ICA1, ICMT, ID1, ID2, ID3, IFRD2, IGF1, IGF1R, IGFBP2, IGHD, IL13RA2, IL17RB, IL1RAP, IMPDH2, INSM1, IRAK1, ITGAE, ITGAM, ITGB5,
IVNS1ABP, JAG1, JAG2, JPT2, KAZN, KCNMA1, KDM5D, KEAP1, KHDRBS3, KIF5C, KLF4, KLF6, KLK10, KLK11, KLK2, KLK3, KPNB1, KRT1, KRT10, LAGE3, LAMA3, LAMC1, LAMP5, LARP1, LGALS3BP,
LGR5, LIG1, LIMS1, LMNA, LMO4, LOC100505650, LOXL1, LRP8, LSM4, LSM5, LSM7, LY6E, LYPLA1, MAB21L2, MAP4K4, MAPK13, MARCHF6, MARCKSL1, MCAM, MCM2, MCM3, MCM4, MCM5, MCM6, MCM7,
MECOM, MEG3, MET, METRN, METTL1, MGP, MGST2, MKKS, MMP10, MMP12, MMP3, MMP9, MPC2, MPZL1, MRPL12, MRPL15, MRPL17, MRPL20, MRPL23, MRPL24, MRPL3, MRPL57, MRPS11, MRPS12, MRPS16,
MRTO4, MSH2, MSLN, MSMB, MSX1, MTA1, MTARC1, MTHFD1, MTSS1, MUC16, MYBL2, MYC, MZT2B, NADK, NAP1L1, NBN, NCAM1, NDUFB1, NDUFC1, NEBL, NEFH, NEFL, NETO2, NFKBIA, NHP2,
NKX3-1, NME1, NME4, NOLC1, NOP16, NOP56, NPM1, NPM3, NPTX2, NPY, NR2F2, NREP, NSD2, NSG1, NT5DC2, NUDT1, NUP210, NUP62, NXT1, ODC1, OGFOD3, OLFM1, OTULINL, OXCT1, OXLD1,
P2RX5, P4HTM, PAFAH1B3, PAICS, PAK1IP1, PAQR4, PATZ1, PCBD1, PCLAF, PCNA, PCOLCE2, PCSK1, PCYOX1L, PDGFA, PDLIM5, PDSS1, PFAS, PFKP, PGC, PGLS, PHGDH, PKIA, PLA1A, PLCB4, PLN,
PLS3, PMEPA1, PMVK, PNMA1, PNMA2, POLD2, POLE2, POLR1G, POLR2E, POLR2I, POLR2L, POP5, PPA1, PPAT, PPIF, PPM1H, PPP1R14B, PPP2R3C, PRC1, PRDX4, PREB, PRIM1, PRKDC, PRPS2, PRR7,
PSENEN, PSMG1, PTDSS1, PTGER2, PUF60, PUS7, PWP1, PXMP2, PYCR1, QPCT, RAB25, RAD51, RAD51C, RAMP1, RBBP8, RBFA, RBP4, RCAN1, RCN1, RDH11, REG1A, REXO2, RFC2, RFC4, RFX5,
RGS1, RHOBTB3, RNF144A, ROBO1, RPA1, RPA3, RPIA, RPP25, RPP40, RPS21, RPS27L, RRM1, RRM2, RRP12, RRP1B, RRS1, RSAD1, RSL1D1, RUVBL1, RXYLT1, S100A8, S100A9, SAC3D1, SAMSN1, SCARB1,
SCD, SCD5, SCG2, SCGB2A1, SCO2, SEPTIN11, SERBP1, SERPINA1, SERPINB5, SERPINE2, SERPINF1, SFRP4, SFTPA2, SFXN1, SHLD2, SKIC8, SLC19A1, SLC19A2, SLC25A13, SLC25A15, SLC25A32, SLC26A2, SLC27A2, SLC27A5, SLC35F2,
SLC37A4, SLC39A4, SLC39A8, SLC5A6, SLC7A1, SLCO1B3, SLCO4A1, SLIRP, SLPI, SMARCA4, SMC4, SMYD2, SNAI2, SOBP, SORBS2, SORD, SOX9, SPARCL1, SPDEF, SPINK5, SPOCK1, SPON1, SQLE, SRM, SRPRB,
SRSF7, SSBP1, SSR4, ST7, STEAP1, STEAP3, STMN1, STRA13, SULF1, SYBU, SYNGR2, SYNM, TACC3, TARP, TCF4, TCN1, TENM4, TESC, TGFBI, TGFBR2, THEM6, TIMM13, TIMM8B, TIMM9, TIPIN,
TLCD3A, TLE1, TLK1, TM4SF1, TMED3, TMEM109, TMEM14A, TMEM158, TMF1, TMOD1, TMPO, TMPRSS2, TMX1, TNFAIP6, TP53, TPD52L1, TPM1, TPPP3, TRIAP1, TRIM14, TRIM9, TRIP13, TSEN2, TSPAN1, TSPAN8,
TSPYL5, TSR1, TUBB, TUBB2B, TXNL4A, TYMS, TYRP1, UAP1, UBE2E1, UBE3C, UCK2, UNG, UQCR10, USF2, VWF, WDR12, WDR77, WFDC2, WSB2, XBP1, XPO1, ZBED2, ZFP36L2, ZMYM2, ZNF512B,
ZNF593, ZWINT
